ATL2
Homo sapiens, Harmonizome dataset CM4AI KOLF21J CRISPRi Gene Perturbation Atlas

atlastin GTPase 2.  (NCBI Entrez Gene Database, 64225)

Set type: gene perturbation
Association: gene-gene perturbation associations by differential expression of gene A following perturbation of gene B
Measurement: gene expression by RNA-seq

Increased expression (333):
ZNF624, ANKMY1, HLA-DOB, SLIT1, ANKRD35, INO80B, ALDH1A2, TP63, NFIC, TYMP, ZNF501, NRBP2, RSPO2, ZNF543, DGCR6, CASKIN2, NPIPB11, ATP2B2, TMBIM1, WFS1, FZD9, DNAH9, CCK, SLC22A31, TTYH2,
H4C9, AURKC, RIN2, FUZ, PLAC8L1, MAP1A, PLA2G6, KLF15, NT5E, CHD9NB, ZNF34, CCT6B, AVIL, SEL1L2, ARRDC1, LEFTY1, NECAB2, HNF4A, TNK1, SLC6A19, AKAP6, RUNDC3A, ZDHHC8, CYB561D2, SACK1A,
ALOX15, AKR1C3, ALG1L2, ATP6V0E2, TMPRSS11E, CRB1, DHX58, CISD2, RSPH6A, MYBPC1, NXT2, CA4, ADAMTSL4, SLC25A20, ATF5, DEFB124, TDRD1, C9orf153, GMFG, CA13, PLK5, PLK3, SHE, FOXJ1, STOML1,
SLC23A1, LRRC37A, PPP1R1B, ADTRP, SLC25A48, CCDC62, FRMD1, LRRC56, PTGES3L, MTTP, CSTL1, KCNJ4, PTH2, CSMD3, ASB16, FABP7, FAM86B2, RASSF9, IRF2-DT, ZNF70, OTOF, HPSE, MCHR1, FDXACB1, CAPN3,
CCDC190, CAPN6, ALX4, CNNM1, ACTA2, BCAN, HS1BP3, FMOD, ELFN1, ERVW-1, ESS2, LOC124906010, H2BC26, CLTRN, CLEC20A, H2BC17, CMKLR2, PJVK, DEFB131B, ATP5MGL, PHETA2, H4C2, ETFBKMT, CIAO3, RTL8B,
MYZAP, PROX2, TGFBR3L, CYP3A4, SUMO4, OR2AT4, DSCAML1, AGA, TNFRSF1B, ZBTB12, PCDHB16, CIMAP2, LIPC, OR2A7, ACTRT3, CES3, S1PR5, SEMA3D, RNF25, PAPOLB, SAG, DOK3, RAB30, CMKLR1, KCND3,
CNTN3, HNF1B, CFAP52, PMP22, GPR87, TMEM179, PRR3, TCF24, KLHL34, MGAT5B, C8orf58, MATN1, CCL28, OPRK1, NLRC3, GABRB1, LYG1, PHYHIP, DLL1, PABPC4L, ZNF783, RARB, CYP46A1, BANK1, PKLR,
SEMA7A, ABCA12, TULP2, LETM2, BATF2, IER5L, TMEM54, CSPG5, CSPG4, DOHH, CNBD2, COL11A2, SLC7A9, SLC6A11, CLEC4A, AKR7A3, FLRT3, CFAP126, NYX, LGALS14, GFY, NAT9, RIN1, C10orf105, CHMP4C,
SNAP91, OCA2, AOAH, PLAC8, SLC52A3, RPS6KB2, SLC47A1, CRHR1, MUC16, VWA7, ISL1, ZEB1, BHLHA15, ZNF843, GLB1L2, ZNF513, EVI2B, RDH16, MEIG1, CD38, C16orf54, CYP2J2, LCA5L, PSTPIP1, ZBBX,
NOS3, LAMP5, MYOZ2, SOX30, MST1R, PF4V1, PDGFB, SYS1, LRRC39, SLC34A2, CLPSL2, HRC, WFDC10B, HHIPL1, ARMCX6, NWD1, PLXNA2, SULT1C4, SPAG5, ARID5A, TECTA, MYOZ1, RNASEL, TPRX1, FSTL3,
HBEGF, TMEM120A, DUS1L, SLC43A3, XYLT2, MAP2K5-DT, CBLB, USHBP1, FAM169A, SCUBE1, EPDR1, SPOUT1, H2AC4, ZDHHC24, SYT9, RHPN2, FNTB, TMEM14C, PMPCB, RILPL2, ECM2, GMPPB, CANT1, RNF123, NPR1,
AKTIP, THAP10, PLEKHA4, PRMT8, TGFA, HEXA, ZNF335, SLCO1A2, EPS15, ZNF157, C1orf216, CNKSR1, DIO2, UBAP2L, SLC22A3, FSTL5, FGFR1, ARPP19, KCTD20, GCNA, RAB3IL1, ABHD4, BCORL1, CFAP251, NR4A2,
SYCE1L, FREM3, SCTR, ASIC4, SRRM4, COL4A2, LSR, MRPL43, DIP2A, BRCA1, RBPJ, ATP6AP2, PKNOX1, SMARCAD1, PTPN21, GIGYF2, TBCA, OSBPL1A, NAA50, SH3BGRL, CEP120, SCRN2, SMIM13, POLR2J3, AKAP1,
FRMD4A, FOXN3, KLHL7, SRRM1, PNKP, EIF2AK1, IRF3, KCNV2

Decreased expression (142):
- XKR8 (XK related 8)
- BTN2A1 (butyrophilin subfamily 2 member A1)
- DEDD2 (death effector domain containing 2)
- HAUS3 (HAUS augmin like complex subunit 3)
- FMN1 (formin 1)
- MTMR8 (myotubularin related protein 8)
- GPAA1 (glycosylphosphatidylinositol anchor attachment 1)
- CHRNE (cholinergic receptor nicotinic epsilon subunit)
- C6orf89 (chromosome 6 open reading frame 89)
- NRTN (neurturin)
- SMAP2 (small ArfGAP2)
- COLEC12 (collectin subfamily member 12)
- AIFM2 (AIF family member 2, ferroptosis suppressor)
- PNMA3 (PNMA family member 3)
- FN3K (fructosamine 3 kinase)
- ZNF165 (zinc finger protein 165)
- PAN2 (poly(A) specific ribonuclease subunit PAN2)
- CXCL3 (C-X-C motif chemokine ligand 3)
- DUSP7 (dual specificity phosphatase 7)
- TTC6 (tetratricopeptide repeat domain 6)
- BRPF1 (bromodomain and PHD finger containing 1)
- SPON1 (spondin 1)
- SPDYE1 (speedy/RINGO cell cycle regulator family member E1)
- PTPRR (protein tyrosine phosphatase receptor type R)
- GPSM1 (G protein signaling modulator 1)
- DNAJC30 (DnaJ heat shock protein family (Hsp40) member C30)
- COMMD8 (COMM domain containing 8)
- GTF2IRD2 (GTF2I repeat domain containing 2)
- BORCS6 (BLOC-1 related complex subunit 6)
- ABITRAM (actin binding transcription modulator)
- LRATD1 (LRAT domain containing 1)
- NUDT4B (nudix hydrolase 4B)
- COL13A1 (collagen type XIII alpha 1 chain)
- SH2B2 (SH2B adaptor protein 2)
- PITPNM1 (phosphatidylinositol transfer protein membrane associated 1)
- ZNF177 (zinc finger protein 177)
- ASPHD2 (aspartate beta-hydroxylase domain containing 2)
- IRF6 (interferon regulatory factor 6)
- FBXO44 (F-box protein 44)
- NPHP1 (nephrocystin 1)
- PRSS16 (serine protease 16)
- CGREF1 (cell growth regulator with EF-hand domain 1)
- MSANTD7 (Myb/SANT DNA binding domain containing 7)
- AK9 (adenylate kinase 9)
- CALY (calcyon neuron specific vesicular protein)
- PEX11G (peroxisomal biogenesis factor 11 gamma)
- CCDC172 (coiled-coil domain containing 172)
- ARHGEF37 (Rho guanine nucleotide exchange factor 37)
- TMEM169 (transmembrane protein 169)
- HS3ST1 (heparan sulfate-glucosamine 3-sulfotransferase 1)
- RRP8 (ribosomal RNA processing 8)
- NCAPH2 (non-SMC condensin II complex subunit H2)
- PCED1A (PC-esterase domain containing 1A)
- CYP27A1 (cytochrome P450 family 27 subfamily A member 1)
- AP5Z1 (adaptor related protein complex 5 subunit zeta 1)
- F2RL1 (F2R like trypsin receptor 1)
- MAP1LC3B2 (microtubule associated protein 1 light chain 3 beta 2)
- SH2D4A (SH2 domain containing 4A)
- PCSK9 (proprotein convertase subtilisin/kexin type 9)
- DZIP1L (DAZ interacting zinc finger protein 1 like)
- BZW2 (basic leucine zipper and W2 domains 2)
- H4C8 (H4 clustered histone 8)
- NPLOC4 (NPL4 homolog, ubiquitin recognition factor)
- RNF14 (ring finger protein 14)
- IL4R (interleukin 4 receptor)
- MRI1 (methylthioribose-1-phosphate isomerase 1)
- ZNF226 (zinc finger protein 226)
- CD83 (CD83 molecule)
- PIANP (PILR alpha associated neural protein)
- OTUD3 (OTU deubiquitinase 3)
- P2RX5 (purinergic receptor P2X 5)
- PIGBOS1 (PIGB opposite strand 1)
- DPAGT1 (dolichyl-phosphate N-acetylglucosaminephosphotransferase 1)
- TOPORS (TOP1 binding arginine/serine rich protein, E3 ubiquitin ligase)
- SLC25A3 (solute carrier family 25 member 3)
- POMT2 (protein O-mannosyltransferase 2)
- AP4S1 (adaptor related protein complex 4 subunit sigma 1)
- PARP4 (poly(ADP-ribose) polymerase family member 4)
- ZNF713 (zinc finger protein 713)
- ODR4 (odr-4 GPCR localization factor homolog)
- SLC7A2 (solute carrier family 7 member 2)
- UTP6 (UTP6 small subunit processome component)
- CHUK (component of inhibitor of nuclear factor kappa B kinase complex)
- SHISAL2B (shisa like 2B)
- MACIR (macrophage immunometabolism regulator)
- FUT9 (fucosyltransferase 9)
- GMPR2 (guanosine monophosphate reductase 2)
- CDKL3 (cyclin dependent kinase like 3)
- CCPG1 (cell cycle progression 1)
- ANKRD34B (ankyrin repeat domain 34B)
- MAP2K7 (mitogen-activated protein kinase kinase 7)
- ADGRG6 (adhesion G protein-coupled receptor G6)
- CGAS (cyclic GMP-AMP synthase)
- BPNT1 (3'(2'), 5'-bisphosphate nucleotidase 1)
- ZNF124 (zinc finger protein 124)
- EPB41L2 (erythrocyte membrane protein band 4.1 like 2)
- GABRG2 (gamma-aminobutyric acid type A receptor subunit gamma2)
- NT5C3B (5'-nucleotidase, cytosolic IIIB)
- TCEAL5 (transcription elongation factor A like 5)
- CFL2 (cofilin 2)
- TRIQK (triple QxxK/R motif containing)
- MDP1 (magnesium dependent phosphatase 1)
- SNX16 (sorting nexin 16)
- PDE6B (phosphodiesterase 6B)
- PIP5KL1 (phosphatidylinositol-4-phosphate 5-kinase like 1)
- STT3B (STT3 oligosaccharyltransferase complex catalytic subunit B)
- INTS1 (integrator complex subunit 1)
- GPR19 (G protein-coupled receptor 19)
- PIAS3 (protein inhibitor of activated STAT 3)
- GLI3 (GLI family zinc finger 3)
- TMEM134 (transmembrane protein 134)
- CKS2 (CDC28 protein kinase regulatory subunit 2)
- RBM3 (RNA binding motif protein 3)
- TMEM69 (transmembrane protein 69)
- MRPL55 (mitochondrial ribosomal protein L55)
- CAMK2N1 (calcium/calmodulin dependent protein kinase II inhibitor 1)
- ABRAXAS2 (abraxas 2, BRISC complex subunit)
- LITAF (lipopolysaccharide induced TNF factor)
- SERPINI1 (serpin family I member 1)
- ERCC4 (ERCC excision repair 4, endonuclease catalytic subunit)
- NBR1 (NBR1 autophagy cargo receptor)
- RHOA (ras homolog family member A)
- CPOX (coproporphyrinogen oxidase)
- ARSK (arylsulfatase family member K)
- VPS39 (VPS39 subunit of HOPS complex)
- LSM3 (LSM3 homolog, U6 small nuclear RNA and mRNA degradation associated)
- COQ9 (coenzyme Q9)
- RPS6KA1 (ribosomal protein S6 kinase A1)
- TMEM35A (transmembrane protein 35A)
- SSNA1 (SS nuclear autoantigen 1)
- MAML1 (mastermind like transcriptional coactivator 1)
- ASIC2 (acid sensing ion channel subunit 2)
- SLC4A7 (solute carrier family 4 member 7)
- ARPC3 (actin related protein 2/3 complex subunit 3)
- ITFG1 (integrin alpha FG-GAP repeat containing 1)
- BRCC3 (BRCA1/BRCA2-containing complex subunit 3)
- RHBDF2 (rhomboid 5 homolog 2)
- PIGP (phosphatidylinositol glycan anchor biosynthesis class P)
- RBM25 (RNA binding motif protein 25)
- ACOT13 (acyl-CoA thioesterase 13)
- SAT2 (spermidine/spermine N1-acetyltransferase family member 2)
- RPL22 (ribosomal protein L22)
